Gene set: CPC014 MCF7 24H-b4313-10.0
Species: Homo sapiens
Database: Enrichr library LINCS L1000 Chem Pert
Set type: genes differentially expressed after treatment with a drug or compound
Resource: https://clue.io/

Up-regulated or higher (130):
- AASS (aminoadipate-semialdehyde synthase)
- ABCA1 (ATP binding cassette subfamily A member 1)
- ABCA5 (ATP binding cassette subfamily A member 5)
- ABHD17B (abhydrolase domain containing 17B, depalmitoylase)
- ADGRE5 (adhesion G protein-coupled receptor E5)
- AGRN (agrin)
- AKR1B1 (aldo-keto reductase family 1 member B)
- ALDOB (aldolase, fructose-bisphosphate B)
- AMZ2 (archaelysin family metallopeptidase 2)
- ANKRA2 (ankyrin repeat family A member 2)
- ANKRD12 (ankyrin repeat domain 12)
- ANXA2P1 (annexin A2 pseudogene 1)
- AQP1 (aquaporin 1 (Colton blood group))
- ARHGAP19 (Rho GTPase activating protein 19)
- ARHGAP22 (Rho GTPase activating protein 22)
- ARHGEF3 (Rho guanine nucleotide exchange factor 3)
- ASB4 (ankyrin repeat and SOCS box containing 4)
- ASIC2 (acid sensing ion channel subunit 2)
- ATP2B3 (ATPase plasma membrane Ca2+ transporting 3)
- ATP5F1D (ATP synthase F1 subunit delta)
- ATP8B3 (ATPase phospholipid transporting 8B3)
- ATXN10 (ataxin 10)
- BATF (basic leucine zipper ATF-like transcription factor)
- BNC2 (basonuclin zinc finger protein 2)
- BRWD1 (bromodomain and WD repeat domain containing 1)
- BSPRY (B-box and SPRY domain containing)
- CAPG (capping actin protein, gelsolin like)
- CAPZA2 (capping actin protein of muscle Z-line subunit alpha 2)
- CCDC106 (coiled-coil domain containing 106)
- CCDC25 (coiled-coil domain containing 25)
- CCL19 (C-C motif chemokine ligand 19)
- CCL25 (C-C motif chemokine ligand 25)
- CCR9 (C-C motif chemokine receptor 9)
- CD40 (CD40 molecule)
- CD81 (CD81 molecule)
- CDC40 (cell division cycle 40)
- CDHR1 (cadherin related family member 1)
- CEP68 (centrosomal protein 68)
- CLN3 (CLN3 lysosomal/endosomal transmembrane protein, battenin)
- CLU (clusterin)
- CNOT6 (CCR4-NOT transcription complex subunit 6)
- COL1A1 (collagen type I alpha 1 chain)
- COMMD8 (COMM domain containing 8)
- CPSF6 (cleavage and polyadenylation specific factor 6)
- CREB1 (cAMP responsive element binding protein 1)
- CREBL2 (cAMP responsive element binding protein like 2)
- CRIPT (CXXC repeat containing interactor of PDZ3 domain)
- CRISP1 (cysteine rich secretory protein 1)
- CRYGC (crystallin gamma C)
- DCUN1D4 (defective in cullin neddylation 1 domain containing 4)
- DDX18 (DEAD-box helicase 18)
- DENND2D (DENN domain containing 2D)
- DICER1 (dicer 1, ribonuclease III)
- DNAI2 (dynein axonemal intermediate chain 2)
- DRD1 (dopamine receptor D1)
- DSN1 (DSN1 component of MIS12 kinetochore complex)
- DTL (denticleless E3 ubiquitin protein ligase adapter)
- DTNA (dystrobrevin alpha)
- EAF2 (ELL associated factor 2)
- EDEM3 (ER degradation enhancing alpha-mannosidase like protein 3)
- ENDOU (endonuclease, poly(U) specific)
- ENSA (endosulfine alpha)
- EP300 (EP300 lysine acetyltransferase)
- EPHA3 (EPH receptor A3)
- ERGIC3 (ERGIC and golgi 3)
- ERLIN1 (ER lipid raft associated 1)
- ESR1 (estrogen receptor 1)
- FBXL12 (F-box and leucine rich repeat protein 12)
- FGF5 (fibroblast growth factor 5)
- G6PC2 (glucose-6-phosphatase catalytic subunit 2)
- GAPDH (glyceraldehyde-3-phosphate dehydrogenase)
- GPC1 (glypican 1)
- HADHA (hydroxyacyl-CoA dehydrogenase trifunctional multienzyme complex subunit alpha)
- HAVCR1 (hepatitis A virus cellular receptor 1)
- HDGFL3 (HDGF like 3)
- HIGD2A (HIG1 hypoxia inducible domain family member 2A)
- HNF4A (hepatocyte nuclear factor 4 alpha)
- HNRNPDL (heterogeneous nuclear ribonucleoprotein D like)
- HNRNPH2 (heterogeneous nuclear ribonucleoprotein H2)
- HRC (histidine rich calcium binding protein)
- HSD17B11 (hydroxysteroid 17-beta dehydrogenase 11)
- HSP90B1 (heat shock protein 90 beta family member 1)
- HSPH1 (heat shock protein family H (Hsp110) member 1)
- IGHM (immunoglobulin heavy constant mu)
- IQGAP1 (IQ motif containing GTPase activating protein 1)
- KDM6A (lysine demethylase 6A)
- KLHL21 (kelch like family member 21)
- KNL1 (kinetochore scaffold 1)
- KRT5 (keratin 5)
- LAMA1 (laminin subunit alpha 1)
- LINC00115 (long independently transcribed non-coding RNA 115)
- LOXL1 (lysyl oxidase like 1)
- LYRM1 (LYR motif containing 1)
- MAP2K2 (mitogen-activated protein kinase kinase 2)
- MBNL2 (muscleblind like splicing regulator 2)
- MEIS3P1 (Meis homeobox 3 pseudogene 1)
- MELK (maternal embryonic leucine zipper kinase)
- MIA2 (MIA SH3 domain ER export factor 2)
- MPC2 (mitochondrial pyruvate carrier 2)
- MTMR7 (myotubularin related protein 7)
- MVB12B (multivesicular body subunit 12B)
- NBR1 (NBR1 autophagy cargo receptor)
- NCR3 (natural cytotoxicity triggering receptor 3)
- NQO2 (N-ribosyldihydronicotinamide:quinone dehydrogenase 2)
- NR0B1 (nuclear receptor subfamily 0 group B member 1)
- NR0B2 (nuclear receptor subfamily 0 group B member 2)
- NREP (neuronal regeneration related protein)
- NUDT7 (nudix hydrolase 7)
- NUSAP1 (nucleolar and spindle associated protein 1)
- PCCB (propionyl-CoA carboxylase subunit beta)
- PKP3 (plakophilin 3)
- PLEKHH3 (pleckstrin homology, MyTH4 and FERM domain containing H3)
- PLEKHM1 (pleckstrin homology and RUN domain containing M1)
- PMM2 (phosphomannomutase 2)
- PMVK (phosphomevalonate kinase)
- PRPF18 (pre-mRNA processing factor 18)
- PTK2B (protein tyrosine kinase 2 beta)
- RAB5A (RAB5A, member RAS oncogene family)
- RAP2A (RAP2A, member of RAS oncogene family)
- REEP5 (receptor accessory protein 5)
- SH3BP5 (SH3 domain binding protein 5)
- SMC1A (structural maintenance of chromosomes 1A)
- SPACA9 (sperm acrosome associated 9)
- SPEN (spen family transcriptional repressor)
- STIMATE (STIM activating enhancer)
- SYNGR3 (synaptogyrin 3)
- TAFAZZIN (tafazzin, phospholipid-lysophospholipid transacylase)
- TBC1D1 (TBC1 domain family member 1)
- UBQLN2 (ubiquilin 2)
- ZNF586 (zinc finger protein 586)

Down-regulated or lower (149):
PIP4K2B FAM149A ZNF10 FRZB BABAM2 COA1 SACK1E RAB27A BCL6 TMPRSS3 CXCL2 GNG11 CMPK1 C2CD2 WIPF2 MNAT1 H2AC8 TFDP1 CACNG1 CD84 CLPP APBB2 CACFD1 ARHGEF40 GRIN1
FLAD1 ANKRD13C-DT FOXN1 AZGP1 DOT1L LSR COX7B PAFAH1B3 ASMT AGXT CD7 TIMM17B GAS7 MYL9 DGCR6L APAF1 DDX27 DPT ELAVL1 CDC14A DAXX GUCY1A2 ASTN1 BBIP1 ALDH6A1
GABBR1 TXNL4B ANAPC5 PIGB ANKRD2 EGFR MSH6 CYB5B RPN1 BTN3A1 ARHGDIB CASK CDH18 ASB1 ARL6IP4 ASGR2 IL1B TRAPPC6A CD164 TBC1D31 AFF1 CD47 CCDC81 GABRA5 ERBB2
EID1 PSME2 KIFBP COL1A1 RRN3 EFNA4 ERG28 NR1H2 CLEC5A LAGE3 CAPRIN1 ABHD5 CPSF7 ASS1 FBRS CDC25A FGF18 ANKRD27 ATP2A3 SHB ARHGAP35 MARS1 ACTB BRD3OS CRYAB
DEFB1 BAD SATB1 SUGCT DIMT1 HROB CAPNS1 BCAR3 CPNE3 GFI1B CACNA1I ADCY1 CDC16 CYP3A43 DYNLL1 ADAM5 CTRL NIBAN1 ADI1 GPR161 TOX4 ACTR5 ALAD GPD2 TARBP1
DNAAF2 OXCT1 COX7A2 STAT5B ST3GAL5 DNAJC4 PTPRK APPBP2 PUM2 DUSP3 TSPAN4 DEGS1 MFNG CDH2 DBP CD80 ATP5MJ GPATCH3 AKTIP CTNND1 AASDHPPT ARRB2 CES3 ARMC8
